# CPC020 MCF7 24H-BRD-K75308990-10.0

Organism: Homo sapiens
Source: Enrichr library LINCS L1000 Chem Pert
Set type: genes differentially expressed after treatment with a drug or compound
Resource: https://clue.io/

Up-regulated or higher (17):
AASS, ADH5, AKR7A2, ALDH4A1, ATF7IP, CCND2, CYLD, EI24, FGA, FOXC2, PNP, PRR16, PTK2B, SH3BP5, TAF1A, TBPL1, UBQLN2

Down-regulated or lower (32):
ARIH2, NPEPL1, CBFA2T2, GPATCH3, CTRL, MYL9, FOLH1, DHX9, CES3, PSME2, LAGE3, ZC2HC1C, STAT5B, DNASE2, NAXD, PDE4DIP, DUSP3, AMD1, ACTB, DCAKD, REEP4, GFI1B, JMJD6, ANKRD12, BCAR3,
CTSE, LSR, LONRF3, PMAIP1, DEGS1, ATP6V1D, ADAM5
